N-Nitrosodiethylamine-100 mg/kg in Saline-Rat-Liver-1d
Rattus norvegicus, Enrichr library DrugMatrix

Set type: genes differentially expressed in rat or human cells and tissues after a compound
Resource: https://ntp.niehs.nih.gov/drugmatrix/

Up-regulated or higher (300):
Abcf2, Acad8, Acta2, Acy1, Adi1, Adora3, Adprs, Adss2, Akr1a1, Akr1d1, Akr7a3, Alb, Apcs, Apoa1, Arf4, Arl8a, Atosb, Atp5mc1, Atp5mc2, Atp5mc3, Atp6v1a, Bax, Bpnt1, Btbd10, Btf3,
Btg2, Bzw1, C18h18orf32, C1h19orf12, C1qbp, Canx, Ccdc47, Ccl6, Ccng1, Cd74, Cdc42, Cdh1, Cdh17, Cdkn1a, Ceacam9, Cfl1, Chmp5, Chordc1, Churc1, Cib1, Cisd3, Clcn1, Cltc, Clu, Coa5,
Comt, Copa, Copb2, Cops6, Cops9, Cr1l, Cryab, Cstb, Ctsd, Cxcl10, Cxcl11, Cycs, Cyp1a1, Cyp2c22, Cyp4f6, Dcn, Ddx1, Ddx27, Ddx6, Dnajc3, Dnpep, Dsp, Dstn, Dusp2, Dusp3,
Dusp7, Dync1i2, Eef1b2, Ei24, Eif3g, Eif5, Enc1, Epcam, Ephx1, Esd, Etf1, Fam162a, Fat1, Fgb, Fkbp1a, Fth1, Gabarap, Gadd45a, Gars1, Gclc, Gda, Gdi2, Glmp, Glod5, Glrx3,
Gpha2, Gpnmb, Gstm1, Guk1, Hadhb, Hal, Higd2a, Hmga2, Hmgn1, Hmox1, Hnrnpa1, Hp, Hprt1, Hsd17b6, Hspa5, Hspa8, Hspb8, Hspe1, Icam1, Irf1, Irf7, Isg20l1, Itm2c, Jkamp, Kcna2,
Klf6, Pnp, Lage3, Lamp1, Lamp2, Laptm4b, Lcat, Ldha, Ldhal1, Lgals3, Lgals3bp, Lig4, LOC120102456, Lyz2, Mat2b, Mfge8, Mgmt, Micos10, Minpp1, Mrfap1, Mrps12, Mrps18b, Mrps30, Mtpn, Myadm,
Myh9, Ndufa3, Ndufb10, Nedd4, Nfe2l2, Nhej1, Ninj1, Nipsnap3a, Nit1, Nlgn2, Npc2, Npm1, Nptxr, Orm1, P4hb, Pabir1, Pacc1, Pcbp1, Pck1, Pdrg1, Pecr, Perp, Pgam1, Pgap6, Pgrmc1,
Phlda3, Pias3, Plac8, Plin3, Plk2, Pmpca, Polr2i, Popdc2, Ppp2ca, Ppp2cb, Ppp2r1b, Prdx1, Prelid1, Prps1, Prpsap2, Prr14, Psma1, Psma4, Psma5, Psmb3, Psmb9, Psmc1, Psmc2, Psmd2, Psmd4,
Psme1, Psme2, Psme4, Rab11a, Rab6a, Rack1, Rbm8a, Rexo2, RGD1561181, RGD1563521, Rhoa, Rita1, Rnasek, Rnf10, Rnf181, Rnps1, Rpl10, Rpl23, Rpl29, Rpl39, Rpl6, Rps11, Rps19, Rps20, Rps6,
Rps8, Rraga, Rrp7a, Rsad2, RT1-Da, S100a4, S100b, Sdcbp, Sec11a, Selenop, Sephs2, Serpina3n, Sert1, Sf3b2, Skap2, Slc22a18, Slc25a3, Slc38a3, Slc38a4, Slc3a2, Slc4a11, Slc7a12, Smad5, Snw1, Snx3,
Spcs3, Srp72, Srxn1, Ssr2, Stard7, Stat3, Sulf2, Sumf2, Sumo3, Sypl1, Tacr1, Tagln2, Taldo1, Tardbp, Tcp1, Tgoln2, Tln2, Tm4sf4, Tmed10, Tmed9, Tmem176a, Tmem50a, Tnfrsf12a, Tomm22, Tpt1,
Trappc13, Tspan31, Tubb4b, Txn1, Tyrobp, Ube2b, Ube2j2, Ubl3, Ubqln1, Ugdh, Urah, Usp14, Usp33, Vdac2, Vdac3, Vmp1, Vps36, Vps51, Wbp2, Wdr83os, Wsb2, Ywhah, Zc3h15-ps3, Zfp36, Zwint

Down-regulated or lower (300):
Nit2, Hacl1, Ca5a, Urod, Aspg, Fads1, Aqp5, Cyb5a, Pfdn5, Cyp2f4, Bckdhb, Emc3, Plpp3, Nr1h4, RGD1565157, Abcb11, Mrpl28, Lrp1, Glul, Fasn, Sparc, Mtch2, Prodh2, Scp2, Pklr,
Cavin3, Slco2b1, Ahcy, Aadac, St3gal6, Acads, Nnt, C3, Trap1, Rab17, Pah, Papss2, Itih4, Sdhb, Rpl10a, Slc25a25, Use1, Mrpl15, Dhtkd1, Ppp1r3c, Rarres2, Tmem256, G6pc1, Furin, Ciao2a,
Nrep, Pccb, Cbs, Tmem14c, Shmt2, Uqcc2, Fbp1, Oaf, Avpr1a, Rnase4, Acly, Marchf6, Maob, Srd5a1, Serpina3m, Cyp3a18, Timm10, Amacr, Cyp3a23-3a1, Rnls, Atp5po, Adhfe1, Acsl1, Dpys, Ibsp,
Adtrp, Fmo1, Rps17, Ang, Slc37a4, Slc6a13, Washc3, Hsd17b2, Lamtor2, Tmem150a, Fst, Echs1, Nsdhl, Erlin1, Ethe1, Ebp, Mgst1, Ephx2, Fabp7, Selenbp1, Sar1b, Sult1a1, Slc22a7, Gnpnat1, Eci3,
Cpb2, Fmo3, G0s2, Aox1, Pemt, Arap1, Qprt, Ces1c, Kmo, Bola1, RGD1564906, Rida, Fetub, Pcca, Cdo1, Yipf1, Bsg, Haao, Azgp1, Pigr, Uqcrc2, Acadm, Rnf128, Cpq, Rbp1,
Ndufb8, Mcee, Klkb1, Dgat2, F10, Itih3, Crem, Cp, Nt5e, Cdc50a, Pfdn1, Ces1e, Gck, Gstt3, Stbd1, Kynu, Phb2, Gk, Hsd17b10, Cyp2a2, Smim14, Depp1, Msrb1, Cyp1a2, Cyp2c6,
Upb1, Lipc, Ppif, Tst, Hadh, Slco1a1, Zfand6, Mtarc1, Ndufb11, Htra1, Cox7b, Apoa5, Rcbtb2, Ugt2b15, Sc5d, Apoa2, Adh1c, Arhgef28, Baat, Sdf2l1, Cyp7a1, Rab38, Gnmt, Naxd, Echdc2,
C9, Anapc11, Slc27a2, Ivd, Uox, Stard10, Alad, Decr1, Acox2, Abat, Bkgd, Stac3, Cd302, Plg, Ugp2, Rpl32, Glyatl2, Mif, Cd14, Gbe1, Ndufb5, Cxcl12, Tram1, Tat, Pmvk,
Snrnp25, Dnase1l3, Nupr1, Khk, Abca8a, Pdia5, Gcgr, Fahd2a, Map2k5, Apoe, Pfkfb1, Slc66a2, Acss2, Fabp1, Hrg, Pon1, Dpyd, Ddc, Stt3b, Gls2, Abcc6, Dnajc15, Cfi, Mpc1, Acat1,
Marveld1, Vkorc1, Lhpp, Bri3, Ftcd, Rps10, Gchfr, Fads2, Insig2, Aadat, Gamt, Cyp2e1, Sod1, Sdc2, Cyp2c11, Nipsnap1, Otc, Csad, Fbxo9, Rcl1, Prdx4, HSD3B, Sult2a1, Akr1c14, Abcb6,
Dram2, Cyp51, Selenof, Gc, Slc10a1, Macrod1, Hoga1, Cela1, Tsc22d1, Prodh1, Spp2, Cisd1, Gckr, Polg2, Ehhadh, Grhpr, Ppa1, SULT1C1, Agxt2, Asgr2, Pbld1, Sigmar1, Serpind1, Fmo5, RGD1565889,
Hao2, Isca2, Wbp1l, Clpx, Apoc1, Tsku, Slc19a2, Acox1, Wfdc2, Acaa2, Acsl4, Atp5f1a, Cmbl, Nudt4, Pxmp2, Serpina3c, Kat2b, Acaa1b, Gsta2, Vtn, Sult1e1, Dcxr, Dio1, Mat1a, Ca3
